Set: K562 TEMSIROLIMUS 10UM 24H
Species: Homo sapiens
Database: Enrichr library Sciplex Drug Perturbation Signatures 2025
Set type: genes differentially expressed after treatment with a drug or compound
Resource: https://jaspar.elixir.no/

Up-regulated or higher (500):
RAI14, RALA, DNMBP, ITGB5, SERP1, HADHA, ORAI2, ATP5F1B, GMDS, PTPRJ, ATP5PD, MYB, SFI1, SEC24C, AGAP1, BRD4, TP53BP2, COLGALT2, NOSTRIN, TRPC4AP, TEAD1, CFAP70, PAPOLA, BCOR, SCAF8,
SPPL3, BCL6, PLD3, CEP83, NDUFB7, ALS2, SFTPA2, CCNL1, RBFOX2, DCHS2, ENSA, TMEM260, ABL1, ALPK1, PI4KA, ACSM3, IL10RB, TRAP1, ARFGEF2, PRMT7, HDAC8, SKA2, USP14, HIP1, UBE2E1,
GSR, ANKMY1, ACER3, GINM1, IRAK1, COPS3, ABCF1, PLAGL1, MED13L, MANBA, SEPTIN6, BHLHE40, EGF, PCCA, KLC4, ZDHHC14, EVI5, HM13, RAB3GAP1, MGST1, IRF2BPL, ARHGAP35, SETDB1, SFMBT2, PRKRIP1,
ABCC1, GAB3, SUSD1, EFL1, PCDH9, MIPOL1, OPHN1, TALDO1, ITGAV, PIK3C2A, MARCHF6, SEC24D, EIF3J, KDM3B, EIF4H, IFNAR2, RICTOR, OBI1, ADD3, SYNJ2, PHIP, SEC31A, KAT6B, TET2, EXOC6,
STXBP5, BEX4, FGF13, PDS5A, MICU1, NCOA1, URI1, USP6NL, TC2N, CARD11, KLHDC10, RNF213, HEATR5B, MACF1, ASCC3, CSTPP1, LITAF, PTPN9, FKBP5, CHD6, RFX2, BRINP3, NPL, MAML2, RPS19,
TMEM50A, SSB, SYCP2L, HNRNPLL, TNRC6B, TRIM27, RLIG1, TMEM245, PLCL1, RPS8, GSPT1, NUF2, KIF18B, MFGE8, TLK1, UIMC1, SLCO2B1, TMEM69, SRSF4, STAT5B, CD53, CCNT2, CANX, RNF24, MAN2A1,
MBTD1, TRAPPC9, SCN9A, RPS2, ZRANB3, TXNRD1, XPO6, RMDN3, ZEB1, PRKN, SMYD3, SCYL2, FAM13A, CELF1, LAPTM4B, CPPED1, MAGED1, PGRMC2, NLRP1, ICA1, PHKB, SPCS3, CUX1, BICD1, UXT,
ARID4B, CCDC12, ANAPC5, LMTK2, CSGALNACT1, SBF2, PDE4D, PHACTR2, ADAMTS14, RPF1, DAPK1, ERC2, BAG1, RABGAP1L, MYO18B, RSRC1, ECI1, AFF4, TMEM87A, PPP1R12B, ATG5, SLC25A25, ABCB8, NIBAN2, HERC1,
KIAA0513, STEAP1B, DNAH14, FNBP1, CKAP5, BRI3BP, FOXO3, EMP2, DNAJC6, PRPF3, CWF19L1, PRKCI, SLC7A11, FNBP4, RBM41, GPR137, CASTOR2, RPS11, GOLGA4, TTLL3, TMEM263, KDM7A, BRD10, ZNF638, CEP85,
DCAF5, LTAP1, VPS13B, PFDN1, TULP4, ZEB2, LDLRAD3, CPED1, OS9, ZYG11B, OGG1, NRXN3, CLYBL, ZNF487, TMEM123, CYB561, QSOX2, FBXL13, SPG11, SH3GLB1, HIBADH, ANXA11, NR3C1, ABCC4, TAPBP,
CDK19, CDK5RAP2, PPIL4, EXTL2, FAM228B, ZFYVE1, RCOR3, SCARB1, S100A13, SRBD1, VPS41, TTC28, CEP120, ZNF274, BACH2, ATP2A3, RNMT, TFPI, ZNF397, STAG2, SESN2, MTPN, GMEB1, FLOT2, SNX14,
THRAP3, FAM13B, ATM, TNRC18, BRCA1, EZR, NR2C2, IMMP2L, STARD3, RNF157, USP33, YIF1B, DCAF7, SCAI, PRKCB, TRIM23, NOL4L, LTBP1, PDHX, SPIRE1, CCDC6, PLEC, JARID2, HNRNPC, PEX14,
SIRT2, CRADD, RPL14, TPD52L1, RLF, ARID1B, EDEM3, NMRAL1, PAIP2, SMG9, PCSK6, WWOX, STX12, DNAJC8, ATP6V1B2, RPS23, P2RX1, STAU2, SRPK2, DNM1, HOOK3, YWHAE, BABAM2, TUSC3, ZNF207,
CCNY, MAP4K5, GON4L, TBC1D5, KIF16B, RBM33, MAPK8, SMARCAD1, EFCAB14, ZMYND8, DCP2, POFUT3, PROS1, ZBTB20, PKN1, SPIDR, TMEM108, ACTN4, ZNF121, CCDC57, CMSS1, RNF145, GLO1, EXOC4, PPP1R10,
GATAD2B, FAM193A, FARS2, IREB2, TMEM120B, PKP4, ST6GAL1, ITM2C, HUWE1, NAP1L4, LOXL2, ELAPOR2, PCMTD1, CLOCK, GRAP2, APIP, USP34, HIVEP1, KLHL22, LYPLAL1, TRNAU1AP, TTC17, FAM120B, SNRPA, DDX6,
CDR2, MAU2, ATP9B, PALS1, PDSS2, COG5, ATE1, MAN1A1, CEP70, ZFAND6, FTH1, E2F3, PDIA4, ACACA, PCYT2, PMEPA1, FILIP1L, BCAS3, EIF4G3, ATXN7L1, LMNA, PSMA1, ATG10, RFWD3, ZNF251,
SQSTM1, SAMD4A, HIPK3, NBAS, DCAF17, ATP5PB, IL27RA, MASTL, CFAP20DC, FANCI, UBE4B, PEAK1, NSMCE1, CCDC91, TENT4B, PHF6, XPO1, XIAP, ZER1, TMEM168, KLHL5, SON, CLCN4, UNK, SH3BP5,
CDC25C, ZNF846, NVL, GIT2, RAB11FIP1, IGSF1, SERINC3, FGGY, LRCH3, NDUFAF2, SULF2, ARID1A, SET, ANXA4, NAA50, ABHD2, SENP1, DHTKD1, UVRAG, KSR1, ASXL1, IL16, MRE11, PUM2, COP1,
KIF13A, VAPB, KIFC3, RREB1, PRKACB, WDR26, SIN3A, SNX8, TAMM41, FNDC3B, ACTR6, NCAM2, WDR43, MTHFR, SRGN, SLC2A3, PRAME, CTCF, CNTRL, SOCS4, FBXL17, ETFA, CENPP, CADM2, ULK1,
CPEB3, SKP1, TNFRSF1A, RPSA, IFT172, PPP1R15B, GGT7, CHML, MAP4K3, ABHD18, TGFBR1, WBP2, CTPS2, SRPK1, RBM20, LMAN1, NCOA7, ACD, CTNNA1, KIF13B, RTN3, MBD5, AHCYL1, SERPINB6, RPL12

Down-regulated or lower (500):
BLVRB, EP400, RCOR1, RAB7A, CPEB1, PARK7, CTBP2, AGO3, DNMT1, OGA, MED13, KAZN, PABPC1, ADGRV1, CDC45, RBM10, TMEM165, KCTD11, PSMD5, MEIS2, WNK1, TNPO3, HYCC1, ZBTB35, KPNA3,
CRKL, GGA2, ZNF721, TFRC, KCNQ5, VDAC2, CUL5, ATF6, ARID3A, CNST, RNF115, GRB2, TSC22D2, HSPD1, MAPK1, HBG2, RPL19, ATP2A2, CR1L, MARCHF3, TIMM17A, HACD3, OPA3, TFR2, DMD,
PA2G4, GOLM2, CDK12, NUP214, SLC20A2, MAST2, CHST11, ELP6, RPL34, TMEM273, ALDH1A2, XPR1, GNAS, ACLY, SEC13, XRCC5, TAF2, ITCH, BRK1, TK1, DHX15, CBFB, UBAP1, MCU, SRMS,
GATA1, FLNB, PARN, RAB1A, ZYG11A, RYBP, GPHRA, POTEF, GFOD1, CDK17, SLC6A4, ADGRB3, ASAP1, SIK3, FAM222B, PPP6R2, ASPM, NCKAP1, MUSK, AOPEP, VARS1, ATAD2, TJP2, HMGA1, MVD,
MEF2C, ZC3HAV1, ANKS6, SLA2, ARL15, PTBP3, FANCD2, TYW1B, ZNF785, YES1, UPF2, PPARD, CDH12, EVL, PRKD2, ZFYVE9, AVL9, TOP2A, CDC123, MKLN1, RNASE1, FXR1, TPX2, SLC25A37, TGFB1,
GDA, TAOK1, NUP98, LRBA, TPR, PKM, NRIP1, CRLF3, POM121, RFX3, AKAP8L, CEP295, ORC5, PRRC2C, ZHX3, TOP3B, SLC7A5, VPS53, GSTO1, VPS29, USP47, RPL15, CDC73, DCAF10, PRKAR2B,
EIF1AX, NUDC, RACK1, CLTC, PIK3R4, NUP205, COA7, RBM25, TBC1D14, SSBP2, KTN1, GATAD2A, ANXA2, SMG7, CPQ, ANKRD27, LARP4B, SEL1L3, RBBP4, TESK2, AKAP11, GALNT15, EIF3H, CREB3L1, CDC42BPA,
CLNS1A, VCL, DKC1, SSBP1, KAT6A, SCD, TRIM37, SLC25A21, GNL3, PSME4, VEPH1, POU2F1, USP32, MYO9B, GTF2H3, HBZ, MCF2L2, CAB39, SMURF2, SMARCC1, TPM4, RBM39, CHCHD10, WASF2, VIM,
BSG, ZMYM4, YME1L1, HOMER1, PDIA6, YWHAB, JMJD1C, XPO4, TRIM33, ADAMTS3, NUFIP2, MBNL1, KIAA1328, EDARADD, ZNF518A, ASH1L, ABCA7, BAZ1B, INSIG1, RPLP2, UBE3D, DPM1, SH3D19, KNTC1, SLC2A13,
KHSRP, RORA, ARIH1, CCT5, SLTM, EXPH5, CRTC1, CNTNAP2, FASN, HSP90AB1, KDM5B, CDC14A, NELFA, RNF138, EIF4G1, GPC5, BCCIP, SNX29, EIF5B, MTIF2, HBA2, EIF4E, TFCP2, LRP12, TANGO6,
DTNBP1, TUBB, MTA3, TMEM131L, CEP104, SSBP3, RPS28, TAF3, MLXIP, YWHAZ, BCAP29, AFF1, ACBD6, STRIP2, CCAR1, HNRNPD, HSP90B1, BZW2, MOB1B, LARP1, COMT, NFAT5, VIRMA, UQCRC1, DPP8,
STT3B, SMURF1, NSMCE2, LUZP1, PIK3CB, CAP1, ZNF496, VAC14, HBG1, GMPS, BRAF, PTPN7, TSLIG1, SCAF4, ELOF1, NUMB, TIMP1, TBL1XR1, PHLPP1, ARMC8, PPM1H, VPS72, KIDINS220, RHOBTB3, SRRM2,
AFG2A, ZFPM2, URB1, CD55, GOLGB1, RNF121, ZNF609, NFYC, SCAP, LEPROT, DDX17, NPLOC4, IGF2BP3, RPL8, EIF3I, CCNT1, LMBR1, KRT8, CSE1L, CHCHD3, FAF1, DDX56, PPP4R1, SETD5, ARHGAP6,
FAF2, DIAPH1, ETNK1, CD2AP, NUP160, POLR1A, GAPDH, GALNT1, PSMD14, PRKAR1B, LRRFIP2, HNRNPA2B1, GYPE, AK1, OIP5, UBC, ASPH, SPTBN1, CDC7, RTN4, ZWILCH, EFTUD2, HDGF, EYA3, SRSF11,
SRSF10, CAVIN1, ANKRD17, MAP3K5, UGGT1, CCDC138, SENP5, IGF2BP1, OSBPL8, BBX, PRPF40A, CHD9, GBE1, SLC6A6, ANTXR2, CDC27, RRAS2, ACSL4, NPC1, UBE2K, KPNB1, SNX9, CRPPA, RUFY2, GART,
PHACTR4, AIG1, RPS6, RERE, TPST2, BUB1, SKI, SCFD2, UGDH, CCNI, PDE7A, LCORL, DYRK1A, RHOT1, CHD4, EPHB6, MOB3A, CC2D1A, MTMR3, POLR3G, PAFAH1B1, SF3B3, MED15, BTBD1, GIGYF2,
FAR1, ERP44, UCHL5, GFPT1, ZNF148, MDN1, GLG1, BAZ2B, CSNK2A2, RNF149, DNAJC11, KIF1B, ADARB1, TCF25, HSP90AA1, BMP2K, NEMF, P4HA1, UBP1, NOC2L, LARS1, ZFYVE16, FGD6, PRKAR2A, CNOT4,
MBOAT2, CEP290, CEP85L, SIL1, ANKFY1, LNX1, TAOK3, GAN, ATP13A3, TSEN15, CALN1, RPL22, NPEPPS, GTF2H1, AGO1, ENO1, PTPRR, SEC24B, YARS1, ALDOC, LYRM4, CAPZB, ZNF280B, RO60, UBR2,
RUFY1, PPP1R9B, EPS15, PARD3, ATRX, DOCK9, RAB2A, ACIN1, DSG2, FBXO17, PROC, CNOT10, PPP1R12A, PSMD12, FSCN1, EIF3A, TUBA1B, DNMT3B, HSPA9, TRPM7, POLA1, MPHOSPH9, MYO1D, RAB10, ATP6V0A1,
IPO9, PPA1, TOMM20, ELOVL6, ARL8B, PRDX5, DDX50, CFDP1, FAM168B, STAT3, UGCG, REV3L, LIMA1, EPRS1, SIRT5, ZC3HC1, SLC38A1, NETO2, FAU, OCIAD1, PPP2R2D, VPS8, BRIP1, CAPNS1, GALNT5
